Set: PDGFBB-SKBR3
Species: Homo sapiens
Database: Enrichr library LINCS L1000 Ligand Perturbations
Set type: genes differentially expressed after treatment with a ligand
Resource: https://clue.io/

Up-regulated or higher (155):
ABAT, ABCA2, ABHD4, ACOT7, ADH7, AGR2, AKR1B10, ALDH1A1, ALDH3A1, ALDH7A1, ALOX5, ANK3, ANO10, AQP3, AUTS2, AZGP1, BASP1, BEX3, BPI, BSCL2, C1QA, CAMP, CCL18, CCL4, CCND2,
CD40, CD44, CD52, CDA, CDC42EP3, CDK18, CEACAM1, CEACAM6, CEACAM8, CH25H, CLDN18, CLIP2, CLU, COL1A1, COL1A2, COX7B, CST1, CTNND1, CTSE, CTSV, CYP2A6, CYP4F3, DDX10, DEFA4, DLK1,
EFS, ELANE, ENTPD4, FAH, G6PD, GALC, GALNT12, GNA15, GNAS, GPR37, GSN, GSTZ1, GZMA, HBB, HBD, HSPB8, IGFBP2, IL2RG, INPP4B, ITM2A, LAPTM4B, LCN2, LCP2, LDLRAP1, LPAR2,
LRIG1, LTF, MAP7, ME1, MEG3, MICAL1, MMP1, MMP12, MS4A3, MUC5B, NES, NFKBIB, NHERF1, NT5DC2, OSBPL1A, PACSIN3, PAN2, PDZK1, PEG10, PGD, PHACTR2, PITX1, PLPP3, PMF1, PON3,
PRG2, PRTN3, PSPH, PSTPIP2, PTGDS, RAB31, RAI14, RASGRP1, RFX5, RGCC, RGS1, RGS2, RGS5, RHOBTB3, RNF167, RPS6KA2, RTL8C, S100P, SATB1, SCD, SCD5, SEMA4A, SERPINA1, SERPINB1, SERPINB13,
SERPINB3, SFTPA2, SFTPB, SFTPC, SFTPD, SLC1A1, SLC27A2, SLC2A3, SLCO1B3, SOCS1, SOX11, SPTAN1, SPTBN1, STC1, STUB1, TACSTD2, TCN1, TFF1, TFF3, TGM2, TLK2, TMSB15A, TNIK, TNPO3, TRIM16,
TRIM29, TTN, TUBA3D, ZDHHC11, ZNF589

Down-regulated or lower (156):
AAMDC, AMIGO2, ANXA1, ARHGDIA, ARID5B, ARL4C, ASRGL1, ATF5, ATP6V0E1, AXL, BEX4, BST2, C1RL, C6orf62, CAB39, CARMIL1, CASP8, CBR3, CCT2, CD2AP, CDH1, CDH3, CEP57, CEP68, CFH,
CFI, CGA, CHL1, CLNS1A, COL11A1, COL8A2, COMP, CPT1A, CRYAB, CTNNB1, CTSZ, CX3CR1, CXCL14, CYP26B1, DCK, DEPP1, DMD, DOK5, DSP, EFHD1, EIF1AX, EIF5A, EMP3, ENO1, EPS8,
EREG, EXOSC4, GAS7, GDPD5, GNPTAB, GOLPH3, GPM6B, GRAMD2B, HERC5, HERC6, HSPA1A, HSPA2, HTRA1, ID3, IFI16, IFIT1, IFITM1, IGKC, IGKV1-5, IGL, IQGAP1, ISG15, ITIH5, JCHAIN, KRAS,
LBR, LYPLA1, MAB21L1, MAN1A1, MAPK13, MCTP1, MFAP3L, MFAP5, MMD, MS4A6A, MSX1, MT1E, MX1, MXRA8, MYO1B, N4BP2L1, NAA50, NARS2, NDRG1, NMI, NRN1, NSG1, OAS1, OXTR, PAK1,
PDS5A, PDZD2, PPP1CB, PRAME, PRKAR2B, PROCR, PTGIS, PTP4A2, PTPRC, PWP1, RAB29, RAP1B, RBM47, RECQL, RHOB, RHOQ, RPL37A, RUBCNL, S100A7, SEC14L1, SEMA3C, SFN, SGCB, SH3TC1, SIAH1,
SLC26A2, SLC38A2, SMC3, SMC5, SNCA, SNRPE, SORBS1, SP100, SPOCK1, STEAP1, SYBU, TANK, TFAP2B, TFPI2, THBS1, TKTL1, TMT1A, TNC, TNFRSF1A, TOP1, TPM2, TRAM1, TRAPPC3, TSPAN4, UBE2B,
VCAM1, VPS35, WIF1, XIST, YTHDF1, ZSCAN18
